Organism: Homo sapiens
Source: Enrichr library LINCS L1000 Chem Pert
Set type: genes differentially expressed after treatment with a drug or compound
Resource: https://clue.io/

Up-regulated or higher (43):
- ACLY (ATP citrate lyase)
- AKR1C1 (aldo-keto reductase family 1 member C1)
- AKR1C2 (aldo-keto reductase family 1 member C2)
- ALDOC (aldolase, fructose-bisphosphate C)
- AMACR (alpha-methylacyl-CoA racemase)
- AOC1 (amine oxidase copper containing 1)
- APOD (apolipoprotein D)
- BDH1 (3-hydroxybutyrate dehydrogenase 1)
- BHLHE41 (basic helix-loop-helix family member e41)
- CCL4 (C-C motif chemokine ligand 4)
- CEACAM5 (CEA cell adhesion molecule 5)
- DUSP22 (dual specificity phosphatase 22)
- EBP (EBP cholestenol delta-isomerase)
- EIF1AY (eukaryotic translation initiation factor 1A Y-linked)
- ERBB3 (erb-b2 receptor tyrosine kinase 3)
- FOLR1 (folate receptor alpha)
- H2AC6 (H2A clustered histone 6)
- HMGCS2 (3-hydroxy-3-methylglutaryl-CoA synthase 2)
- IGBP1 (immunoglobulin binding protein 1)
- IRS2 (insulin receptor substrate 2)
- KLHL21 (kelch like family member 21)
- LPIN1 (lipin 1)
- LRP4 (LDL receptor related protein 4)
- MMP7 (matrix metallopeptidase 7)
- MT1M (metallothionein 1M)
- NPIPB3 (nuclear pore complex interacting protein family member B3)
- PFKL (phosphofructokinase, liver type)
- PLPP1 (phospholipid phosphatase 1)
- PNMA8A (PNMA family member 8A)
- PROM1 (prominin 1)
- RPL39L (ribosomal protein L39 like)
- SCD (stearoyl-CoA desaturase)
- SCGB2A2 (secretoglobin family 2A member 2)
- SORD (sorbitol dehydrogenase)
- SQSTM1 (sequestosome 1)
- STAP2 (signal transducing adaptor family member 2)
- TNFSF10 (TNF superfamily member 10)
- TSKU (tsukushi, small leucine rich proteoglycan)
- TSPAN8 (tetraspanin 8)
- TWF2 (twinfilin actin binding protein 2)
- VDAC1 (voltage dependent anion channel 1)
- WDTC1 (WD and tetratricopeptide repeats 1)
- YPEL5 (yippee like 5)

Down-regulated or lower (67):
ADGRG6 ATAD2 BIRC5 CA2 CCNA2 CDC20 CDC25A CDK1 CEMIP COL1A1 COL1A2 COL3A1 CPE CSTA DCN DKK1 DLK1 DTL DUSP6 EFEMP1 EMG1 F3 FEN1 FOSL1 H2AX
HES1 HLA-DQA1 HMGB2 ID1 IER3 IL13RA2 KIF20A LUM LYZ MAD2L1 MCM2 MCM6 MSLN MYCBP NEK2 PCLAF PCNA PHLDA1 PLK1 PLK2 PMM2 PPP1R3C PTTG1 RRM2 RTN1
S100A7 SDC2 SERPINB2 SERPINE1 SMAD1 SMC4 SPARC TAGLN TFRC TNC TOP2A TUBB2A TYMS UBE2C VAMP8 YKT6 ZWINT

Set: LJP006 HEPG2 24H-NVP-TAE684-10
